# ENTPD7

Organism: Homo sapiens
Source: Harmonizome dataset CM4AI KOLF21J CRISPRi Gene Perturbation Atlas
Set type: gene perturbation
Association: gene-gene perturbation associations by differential expression of gene A following perturbation of gene B
Measurement: gene expression by RNA-seq

ectonucleoside triphosphate diphosphohydrolase 7.  (NCBI Entrez Gene Database, 57089)

Increased expression (246):
UFSP1 ECEL1 ARHGAP30 CALY TAF9B ATP10B DACT3 ACSL5 VAV1 GDPD4 RGPD6 CDHR2 MMD2 ARSA MIEF2 CIMIP7 SLC28A1 LRRC24 TRIM15 GAGE10 MYL5 CHRNB4 SLC46A3 TTC21A ITGB1BP2
LYVE1 LRG1 OLIG3 SYCP3 KCNJ2 AKR1C2 CRB1 HES4 HES3 SERPINE1 TCHH TMEM100 LMO1 SPOCD1 MFAP5 NAGS B3GNT8 ATOH1 CORO6 MYO16 KISS1R ATP1A4 FAM181B PRR22 TP53INP2
ZNF324 KHDC3L GPR20 TAL2 REN CXCL2 ARSI BHLHE40 TDRD1 ARRDC5 PARP10 NR4A2 OR52A5 C17orf114 OR2T8 APOBEC3G TMPRSS7 GC ZNF441 TBX10 SLC22A1 GPX1 SYT15 RHCE TRAPPC3L
ELFN2 SPMIP3 MAJIN RNF227 CARMIL3 NSG2 EPOP CFAP65 IRAG2 CES4A DLK2 NPIPB8 BLNK TMEM229B USH1G LOC124905976 LILRA2 PDE6A ROBO4 ALOX15 SLC46A2 GNLY COX7A1 ZNF436 STAR
SAA2 CNTFR ID4 MS4A13 C6orf118 C1orf162 IL31RA OR7C1 CLDN9 HEATR9 RAMP1 THTPA TMIGD2 CSRNP1 WNT7B AK2 EVPLL P2RY13 CHI3L2 ABCA12 POU3F2 CARNS1 POTEE KLK15 TLCD2
ITPKA ZFP92 PCDHGA4 CD177 TRIM55 KCNS2 EFCAB3 EDN1 ADORA3 CXCR4 MRLN IL21R C20orf144 RPA4 PCDHGB7 PCDHGB4 BMX SLC6A17 CPM MAB21L1 SLC8A3 CIB4 NNMT ICAM4 AOC2
ADAM11 GDPGP1 PITX2 CD38 NFE2 MEIG1 ZPBP CCDC170 NRSN1 EFR3B SIDT1 DDX53 GPR149 ERVV-2 GLRB FRMPD1 GLB1L2 TMPRSS15 ADAM21 SPDYE2B IL33 INCA1 CAPSL CTSS CLEC4A
TTC16 TNMD LY6G6D LRRC15 IDO1 KBTBD12 CLEC2L CCDC60 CRLF2 ECSIT SLC26A5 LAMTOR2 GSAP CSTF2 THOC1 SERTAD1 HCN2 NRG2 OR56A1 ABI3BP RPH3A PROKR2 PDZD7 SVIL DHX8
BACH1 ZNF346 B4GALT1 SLC37A3 FAM131A BROX DEGS2 LDB3 LYRM4 SPTB BDH2 PRKDC TGIF1 LIG1 TAGLN NDUFB11 PRRX2 HMBOX1 EIF3H DUSP6 SGSM2 WDR18 SEM1 SPATA20 GPRASP1
ENTPD6 FLOT1 EXOSC7 RACK1 PRKAB2 TRAK1 TMX2 SNRPD2 CCS KIRREL3 CHCHD10 ESD RYK NAGK COLQ H2BC7 CLPP RBM8A RAB29 CDC42EP2 DDX20

Decreased expression (116):
ABCB5, GLIS1, PLEKHB1, SLC9B1, COMMD3, IQCC, GPR3, PTGS1, TNS2, PTPRB, FAM43B, ST8SIA4, VENTX, TMEM88, MAFA, EPHX4, NLRP2, C16orf86, RUNDC3A, SLC4A9, SOX15, VSTM2L, PKP3, LSM2, CFAP70,
H2BC10, GPR183, KIAA2012, LHCGR, ACAN, SPAG4, ATP5MGL, CSF1, BORCS6, CCDC183, DRD4, NPY5R, PNMA8B, IL18, ADAM8, SERPINI2, LCN2, CLC, ZFP3, AFAP1L2, SLC9A7, SYNDIG1L, HADHB, ZBTB7A, GLP1R,
CCDC126, ZNF428, FLT4, ACAP2, SLC26A2, TBP, ZBTB46, SYCE1L, ZNF714, RBBP7, HDAC11, GDNF, ZNF630, PCDHB16, RAB33A, DPYD, WASHC1, SPEG, SNX16, ITSN2, LRRC51, GUCY1B1, TSPAN10, DISC1, TSPYL5,
DCTN6, ZCWPW2, MYSM1, KIFC2, PBX1, RFC1, MEAF6, COG6, C12orf43, PHF11, ABCF2, MALL, CRIPT, REPS1, GADD45GIP1, ETAA1, PSPC1, ZNF697, NTPCR, TXN2, SLC39A7, KIF24, SNX29, ANO4, SLC36A4,
TM7SF3, TRIM33, TRIP12, ABI1, SYT12, MCM4, GPATCH8, SLC8B1, FHL3, SLC71A2, WFDC2, FNBP1, YARS1, SLC12A8, CDK11B, PCDH15
